Organism: Homo sapiens
Source: CM4AI KOLF21J CRISPRi Gene Perturbation Atlas, Harmonizome

Up-regulated genes (229):
FGF8, TBC1D20, TREX2, TMEM52B, FKBP14, DCLRE1A, COA3, SMLR1, OR8D4, IL19, TTLL8, SLC6A13, ACTL7A, OR13G1, NUP42, CLEC3A, ANKRD34C, SPCS2, F2RL3, SLC5A1, TNFRSF6B, NOTUM, GALNTL5, TERF1, C11orf87,
EIF2AK4, PGAP1, ABHD15, BDKRB2, WEE2, RNF151, OTOP2, GNE, NNT, YBX3, SCN2B, HEPN1, GYS2, ALKBH2, SLITRK1, ALDOB, IRAG2, TAS2R19, CA5A, GAS7, BCL2L12, LILRB5, TPTE2, WRAP73, MB,
SCEL, SIX3, SMIM43, C11orf58, CD27, THEMIS, F2, PGC, SLC26A9, CDC20B, PXT1, ZSCAN5B, CD300LG, RPS17, CYGB, SMIM35, RPAIN, CLDN34, ZMYND10, AVP, TESK1, OR2AE1, MYOC, LIN28B, HTR1B,
CABP5, RGPD3, CASQ1, GGPS1, STK38, ACVR1, NUCKS1, ZIC4, PYHIN1, C1QL2, MROH2A, CATSPERZ, MRPS2, TP53INP2, MYMK, PIWIL3, GNLY, FBXO40, THBD, MESD, LRRC3B, WDR75, NPY2R, POU3F2, CRH,
MCCD1, ZNF782, ACOX2, SLC39A12, PENK, SDR16C5, LCN10, NHERF4, YIPF5, H3C3, GJA4, KRT86, WDR73, ARL6IP1, CHFR, RGS11, MAP2K2, ABCA13, VWA3B, DHH, IER5L, BFSP2, TGM5, B3GNT9, AKR7A3,
KHDC3L, CC2D2B, LOXHD1, PNMA6F, FPR2, EDEM1, USP46, MRPL13, PCDHB6, RHAG, KIZ, PPP4R3A, TRIM60, SLC35G6, TAF12, TCF21, PXMP4, SAMD5, SLC25A51, OR10AG1, NOTCH2NLA, MS4A15, KLK3, CYSLTR1, TXNDC12,
SPI1, CPHXL, VXN, ADAD2, DMP1, ANKRD66, FGF21, EPB42, LDHAL6B, VCX2, TBX1, SPDYE4, TH, GGN, FAM181B, TUBB8, SOX18, OR52N2, PRND, USP29, MMP1, C8orf48, ENTHD1, DYNC2I2, OIT3,
FOLH1, TBX20, OR2H2, OR52P1, HMGN3, CACNG1, GORAB, DNAJC2, ABHD12, GNAI1, PSMA6, CDH15, ADPRH, SNX31, MAP3K19, EFCAB3, TMCO2, ZNF766, TTC31, DNAH7, ARL13A, GJB5, MS4A4E, NEK5, C9orf152,
BLM, GPX8, TMEM14C, MAP1S, CASQ2, IL2RB, ALOX15, MAGIX, CX3CR1, HAS1, PDCL2, C10orf105, RPSA2, CFH, RSPH10B, BNIPL, CLDN23, EZHIP, IL22RA1, NANOS2, CD22, SAP130, PRIM2, ROBO3, KCNK4,
TMEM65, PLS1, IMMT, ALX1

Silenced gene: TEKTIP1
